Organism: Mus musculus
Source: Enrichr library RNAseq Automatic GEO Signatures Mouse
Set type: genes differentially expressed between conditions of a GEO RNA-seq study

Up-regulated or higher (250):
Lep Tspan15 Gas2l1 Dnah12 Runx1 Ucp3 Emb 1810055G02Rik Irx3 Sesn2 Adgrl2 4930447C04Rik Lamb3 Rxfp2 Slc28a2 Gm10762 Mreg Lynx1 Dtx2 Foxm1 Irf8 Sh3bp5l Ptch2 Castor2 Gpr156
Lcn2 Hmgn2-ps Eno1b Gda Hr Col6a3 Chrm4 Acvr1b Edem1 D430019H16Rik Adra1a Trp53inp2 Leo1 Anxa2 Crisp2 Or51e1 Ffar2 Pcdh12 BC026585 Kdm6b Blvra Dsg1b Tstd3 Ltbp3 Has1
Mtcl2 AC132444.6 Alpk2 Heph Cdk1 Osgin1 Traf3 Gfi1b Rgs5 Grtp1 Tanc2 Col5a2 Lhfpl2 Tacc3 Tbx5 Jpt2 Wwtr1 Ubd Txndc15 Tfr2 Gper1 Serpinf1 Nedd9 Ttc28 Zfp407
Hapln4 Col4a2 Lpgat1 Lbp Pimreg Gm15519 Ppfia3 Samd5 Slc2a10 Nup210 Tbc1d2 Kif3b Dusp10 Nrbf2 Lrrn2 Gnao1 Gtf2ird1 Smtnl2 Ncapg Mis18bp1 Pla2g5 Rad18 Galns Ccl2 Chst13
Gpc1 Glyctk Kcne5 Gm10110 Eya4 Ska3 Pcbd1 Cenpe Lrg1 Cpa2 Tle3 Clic5 Hdhd3 Dap Grk3 Bcar3 Pitx1 Ampd3 Efcab8 Ada Cpa5 C1rl Wnt5a Htra1 Serpina3n
Colec10 Copg2 Hmgcs1 Kcnh2 Col5a1 Tesc Anxa6 Aplnr Gm17383 Trim67 Wfdc21 Ret Tpcn2 Adgra3 Usp12 Tpst2 Vhl Myl4 Ak1 Elmo2 Fam222a Atp2a3 Slco3a1 Higd2a Afdn
Gm7694 Csnk1g3 Cmip Tbc1d22b Alpl Ca7 Itga7 Kcnab2 Tatdn2 Rab29 Cfb Kcnj14 Gna12 Ca12 Lif S1pr3 Mif4gd Hmmr Slc16a12 Col6a2 Tnk2 Rrp12 Dhcr24 Paqr7 Slc22a2
Sh3pxd2b Bcl3 Aurkb Tnfrsf21 Bub1 Slc35f6 Zfp423 Fam186a Pla2g4e Prps1 Rasl12 Tnfrsf23 Rilpl2 Sh3tc1 Skil Ypel2 Sh3pxd2a Unc79 Apobr Tiam1 Hif1a Pigu Ppic Sik1 Zdhhc2
9030619P08Rik Ryr2 Krt79 Acoxl Gm5578 Adh6b Lnx2 Ksr1 P4ha3 Zmiz1 Arhgef40 Marco Plxna3 Lpar3 Slc25a19 Eya1 Iffo2 Alx4 Palld Mdfic Coxfa4l2 Mtss2 Mideas Mapkapk2 Nim1k
Cdkn1a 6430571L13Rik Spc24 Def8 Ephb2 Iqsec3 Prdm16 Malt1 Dclk1 Wnt8b Wfs1 Esrrg Duoxa1 Ehbp1l1 C6 Pla2g2e Col8a1 Pkn1 Sipa1l1 Mbnl3 Rtl9 Cdc42ep1 Atp1a4 Lzts1 Axin2

Down-regulated or lower (250):
Tnfrsf19, Krt19, Gata5, Pnma8b, Pam16l, Osr1, Cpz, Fgf9, Pcdh15, Gabrb1, Nlgn1, Rspo1, Foxred2, Snrnp48, Fads1, Ptprq, Stk35, Tppp, Cfh, Cldn10, Sntg1, Cept1, Tchh, Rps10, Zxdb,
Smad9, Zfp68, Ubxn10, Pcnx2, Trp53i13, Pkhd1l1, Cxadr, Rpsa-ps10, Parp6, Cdh12, Fndc3a, Gstm5, Zrsr2-ps1, Epha1, H2ac25, Ldaf1, Siglech, Il31ra, Gm2541, Cldn1, Ccni, Isyna1, Klhl21, Spock3, Net1,
Phf13, Tle1, Ano1, Gdf10, Abca8a, Rbbp4, Met, C2, Rpl13a, Ankrd12, Clcn2, Bex1, Idua, Flrt1, Rimklb, Muc16, Kansl1l, Ccdc117, Prpf38b, Gabra3, Kiz, Slc16a4, Gm14399, Gabra4, Gm6741,
Etfbkmt, Tspoap1, Slc43a1, Ccbe1, Trpc1, Rpl31, Clxn, Nkain4, Ahcyl, Adgrg2, Fign, Gm6863, Tpt1, Rps24, Mipol1, Fbxl16, Dalrd3, Mdfic2, Bex4, Lypd1, Col4a6, Klf5, Npy2r, Gm9794, Twsg1,
Spidr, Pard6b, Neo1, Gria4, Xpnpep2, Atp6v0a4, Tent5b, Rnf112, Sv2a, Scnn1a, Rps3, Gabrq, Ecrg4, Boc, Eif2a, Stk26, Capn6, Usp54, Prr5l, Lvrn, Cited2, Rpl38, H4c14, Sertm2, Vwc2,
Ccdc92, Myrf, Ctdspl, Eri2, Matcap2, Cys1, Efnb3, Adgrf4, Tph1, Nr1d2, Sorcs1, Cabp4, Aebp1, Pcdhga11, Gfra4, Cgn, Chst1, Plekha5, Cracdl, Shisa3, Fam180a, Rps15, Ppl, Pdp1, Gpc3,
Crb2, Rpl26, Syce2, Amer2, Terf2, Dbndd2, Fbln1, Dhx40, Tmem151a, Rpl22, Cct4, Ccl21f, Sfxn1, Rps28, Rexo5, Penk, Nsa2, Adamtsl1, Cbx2, St6galnac5, Fmn2, Trpc4, Trim65, Peli3, Derl1,
Ilf3, Upk1b, Fzd1, BC005624, Asic2, Bnc1, Npm1, Slc1a3, Kcnh3, Gzf1, Dennd2d, RP24-560O24.2, Gabre, Sh3d19, Rps7-ps3, Rpl35rt, Zkscan7, Epb41l5, Zfp113, Wfikkn2, Gpm6a, Rbm12b1, Rnf39, Vmn1r-ps128, Wt1, Gm14226,
Bicd1, Iqank1, Gm10182, Rere, Tsga10, Ptpn14, Egfl6, Tmem255a, Hoxd11, Rab9, Rps25, Mif-ps, Ddx52, Rpl14, Nek5, Fam13a, Zfp524, Cyp2s1, Slf2, Isl1, Upk3b, Cfap69, Crym, Wnt2b, Meiosin,
Rhpn2, Cdk6, Rps7, Gprasp2, Abca6, Rps14, Kifc2, Rorc, Kcnab1, Zmym6, Igkv15-103, Lrp2, Impdh2, Eef1d, Flvcr2, Ccdc57, Npepps, Ngb, Lrrn4, Btbd2, Rps21, Enpp2, 4930590J08Rik, Rpl37

Gene list: Adipose-Derived Lipocalin-2 Dysfunction Female GSE121098 1
Study: GSE121098
